Gene set: CPC014 VCAP 24H-s1170-10.0
Species: Homo sapiens
Database: Enrichr library LINCS L1000 Chem Pert
Set type: genes differentially expressed after treatment with a drug or compound
Resource: https://clue.io/

Up-regulated or higher (59):
ABL1, ADAMTS8, ADH5, AKAP13, ALG8, ALOX5AP, APOE, ARHGEF3, ATF7IP, BAX, BAZ2A, CAPN7, CAPN9, CASP6, CBFA2T2, CBLL1, CCNA2, CDC14A, CDC25B, CDKN2D, CFAP45, CHRD, CHRDL1, CHRNA4, COL1A2,
CRISP1, CXCR1, CYP2C9, CYP2R1, DACT1, DHRS3, EI24, ERG28, GALR2, GHR, GMNN, GNB5, GPER1, H2BC8, HRH3, IL6ST, ITGB2, JPT2, LGMN, LMX1B, MOG, NAXD, NOTCH1, NPRL3, P2RY13,
PIGB, RAD50, RSU1, SORBS3, SOS2, STK10, STK38, TAOK2, TUBB6

Down-regulated or lower (73):
- IL1B (interleukin 1 beta)
- C7 (complement C7)
- ZMIZ1 (zinc finger MIZ-type containing 1)
- IL16 (interleukin 16)
- IKBKE (inhibitor of nuclear factor kappa B kinase subunit epsilon)
- ATP6V1D (ATPase H+ transporting V1 subunit D)
- IKBKB (inhibitor of nuclear factor kappa B kinase subunit beta)
- HPCA (hippocalcin)
- SATB1 (SATB homeobox 1)
- CACNG1 (calcium voltage-gated channel auxiliary subunit gamma 1)
- ATOX1 (antioxidant 1 copper chaperone)
- CLSTN1 (calsyntenin 1)
- ALDH18A1 (aldehyde dehydrogenase 18 family member A1)
- ABHD2 (abhydrolase domain containing 2, acylglycerol lipase)
- DUSP3 (dual specificity phosphatase 3)
- TRAM2 (translocation associated membrane protein 2)
- KYAT3 (kynurenine aminotransferase 3)
- ATXN1 (ataxin 1)
- DDOST (dolichyl-diphosphooligosaccharide--protein glycosyltransferase non-catalytic subunit)
- IPO7 (importin 7)
- BCL2 (BCL2 apoptosis regulator)
- GUCY1A2 (guanylate cyclase 1 soluble subunit alpha 2)
- CES3 (carboxylesterase 3)
- MYL9 (myosin light chain 9)
- CPNE3 (copine 3)
- ATP5F1D (ATP synthase F1 subunit delta)
- KLK13 (kallikrein related peptidase 13)
- CNOT3 (CCR4-NOT transcription complex subunit 3)
- CPEB1 (cytoplasmic polyadenylation element binding protein 1)
- ACTB (actin beta)
- AGGF1 (angiogenic factor with G-patch and FHA domains 1)
- CACFD1 (calcium channel flower domain containing 1)
- AQP1 (aquaporin 1 (Colton blood group))
- ADAM5 (ADAM metallopeptidase domain 5 (pseudogene))
- ASTN1 (astrotactin 1)
- CACNG2 (calcium voltage-gated channel auxiliary subunit gamma 2)
- ANKRD12 (ankyrin repeat domain 12)
- CDHR5 (cadherin related family member 5)
- GABPB1 (GA binding protein transcription factor subunit beta 1)
- EED (embryonic ectoderm development)
- DDX5 (DEAD-box helicase 5)
- PHC1 (polyhomeotic homolog 1)
- CYLD (CYLD lysine 63 deubiquitinase)
- ANXA3 (annexin A3)
- H2AC4 (H2A clustered histone 4)
- PLEKHH3 (pleckstrin homology, MyTH4 and FERM domain containing H3)
- CASP1 (caspase 1)
- ADRA1A (adrenoceptor alpha 1A)
- AMD1 (adenosylmethionine decarboxylase 1)
- ASNS (asparagine synthetase (glutamine-hydrolyzing))
- FOLH1 (folate hydrolase 1)
- CMPK1 (cytidine/uridine monophosphate kinase 1)
- BTC (betacellulin)
- CNOT4 (CCR4-NOT transcription complex subunit 4)
- GPX7 (glutathione peroxidase 7)
- GABRG2 (gamma-aminobutyric acid type A receptor subunit gamma2)
- PTPRC (protein tyrosine phosphatase receptor type C)
- AMBRA1 (autophagy and beclin 1 regulator 1)
- BCL6 (BCL6 transcription repressor)
- EIF3H (eukaryotic translation initiation factor 3 subunit H)
- CHRNA4 (cholinergic receptor nicotinic alpha 4 subunit)
- IGFBP1 (insulin like growth factor binding protein 1)
- CYP51A1 (cytochrome P450 family 51 subfamily A member 1)
- LAGE3 (L antigen family member 3)
- RECK (reversion inducing cysteine rich protein with kazal motifs)
- ESS2 (ess-2 spliceosome associated protein)
- SPTAN1 (spectrin alpha, non-erythrocytic 1)
- ARL1 (ARF like GTPase 1)
- DKC1 (dyskerin pseudouridine synthase 1)
- TGFBR2 (transforming growth factor beta receptor 2)
- GDF2 (growth differentiation factor 2)
- HNRNPL (heterogeneous nuclear ribonucleoprotein L)
- PAFAH1B3 (platelet activating factor acetylhydrolase 1b catalytic subunit 3)
